# chlorcyclizine-4546

Organism: Homo sapiens
Source: Harmonizome dataset CMAP Signatures of Differentially Expressed Genes for Small Molecules
Set type: small molecule perturbation
Association: gene-small molecule associations by differential expression of gene following small molecule perturbation
Measurement: gene expression by microarray

Increased expression (96):
- AMH (anti-Mullerian hormone)
- CYP3A5 (cytochrome P450 family 3 subfamily A member 5)
- GGT1 (gamma-glutamyltransferase 1)
- FAM30A (family with sequence similarity 30 member A)
- MMP24 (matrix metallopeptidase 24)
- CYP4F12 (cytochrome P450 family 4 subfamily F member 12)
- CLN3 (CLN3 lysosomal/endosomal transmembrane protein, battenin)
- ATXN2L (ataxin 2 like)
- NEK3 (NIMA related kinase 3)
- ANGPT4 (angiopoietin 4)
- HAP1 (huntingtin associated protein 1)
- ERAP1 (endoplasmic reticulum aminopeptidase 1)
- SGCG (sarcoglycan gamma)
- ERO1B (endoplasmic reticulum oxidoreductase 1 beta)
- CDH15 (cadherin 15)
- MORN1 (MORN repeat containing 1)
- RABGAP1L (RAB GTPase activating protein 1 like)
- CSHL1 (chorionic somatomammotropin hormone like 1)
- KALRN (kalirin RhoGEF kinase)
- MYOZ3 (myozenin 3)
- RAB3GAP2 (RAB3 GTPase activating non-catalytic protein subunit 2)
- KRT9 (keratin 9)
- SAMD4A (sterile alpha motif domain containing 4A)
- ARNT (aryl hydrocarbon receptor nuclear translocator)
- PKNOX2 (PBX/knotted 1 homeobox 2)
- ZNF215 (zinc finger protein 215)
- CLCN6 (Cl-/H+ antiporter 6)
- ETV1 (ETS variant transcription factor 1)
- VAMP2 (vesicle associated membrane protein 2)
- FZR1 (fizzy and cell division cycle 20 related 1)
- CHRNG (cholinergic receptor nicotinic gamma subunit)
- TOP3B (DNA topoisomerase III beta)
- RUNX1 (RUNX family transcription factor 1)
- SFTPB (surfactant protein B)
- TFPI (tissue factor pathway inhibitor)
- SARM1 (sterile alpha and TIR motif containing 1)
- BUB1 (BUB1 mitotic checkpoint serine/threonine kinase)
- CTDSPL (CTD small phosphatase like)
- ETV2 (ETS variant transcription factor 2)
- NR1H4 (nuclear receptor subfamily 1 group H member 4)
- KANK1 (KN motif and ankyrin repeat domains 1)
- CLBA1 (clathrin binding box of aftiphilin containing 1)
- ATP2B2 (ATPase plasma membrane Ca2+ transporting 2)
- BRF1 (BRF1 general transcription factor IIIB subunit)
- VGF (VGF nerve growth factor inducible)
- KRTAP5-9 (keratin associated protein 5-9)
- CDKN1C (cyclin dependent kinase inhibitor 1C)
- CPN2 (carboxypeptidase N subunit 2)
- ELF3 (E74 like ETS transcription factor 3)
- CEP295 (centrosomal protein 295)
- CD80 (CD80 molecule)
- SOCS3 (suppressor of cytokine signaling 3)
- LIFR (LIF receptor subunit alpha)
- NRG2 (neuregulin 2)
- TGFB1 (transforming growth factor beta 1)
- TUT4 (terminal uridylyl transferase 4)
- RET (ret proto-oncogene)
- CD160 (CD160 molecule)
- CCDC40 (coiled-coil domain 40 molecular ruler complex subunit)
- HDAC11 (histone deacetylase 11)
- ATP6V0A1 (ATPase H+ transporting V0 subunit a1)
- MLANA (melan-A)
- RAD51B (RAD51 paralog B)
- BCAM (basal cell adhesion molecule (Lutheran blood group))
- VTN (vitronectin)
- ZNF224 (zinc finger protein 224)
- FUBP1 (far upstream element binding protein 1)
- MRTFA (myocardin related transcription factor A)
- ZC3H7B (zinc finger CCCH-type containing 7B)
- ZNF589 (zinc finger protein 589)
- CACNG4 (calcium voltage-gated channel auxiliary subunit gamma 4)
- VCAN (versican)
- CD8B (CD8 subunit beta)
- MUC5AC (mucin 5AC, oligomeric mucus/gel-forming)
- PBXIP1 (PBX homeobox interacting protein 1)
- RRAGD (Ras related GTP binding D)
- DOCK6 (dedicator of cytokinesis 6)
- AHNAK (AHNAK nucleoprotein)
- MVB12B (multivesicular body subunit 12B)
- RIN3 (Ras and Rab interactor 3)
- GMPR (guanosine monophosphate reductase)
- MTHFR (methylenetetrahydrofolate reductase)
- KLF13 (KLF transcription factor 13)
- MAPK8IP1 (mitogen-activated protein kinase 8 interacting protein 1)
- SH2D3A (SH2 domain containing 3A)
- SLC48A1 (solute carrier family 48 member 1)
- NSD3 (nuclear receptor binding SET domain protein 3)
- HERPUD1 (homocysteine inducible ER protein with ubiquitin like domain 1)
- IQCK (IQ motif containing K)
- RAD51 (RAD51 recombinase)
- POU6F1 (POU class 6 homeobox 1)
- PILRA (paired immunoglobin like type 2 receptor alpha)
- PTGDR2 (prostaglandin D2 receptor 2)
- FAM76A (family with sequence similarity 76 member A)
- PDE4C (phosphodiesterase 4C)
- GAB1 (GRB2 associated binding protein 1)

Decreased expression (99):
- ADCY6 (adenylate cyclase 6)
- APOLD1 (apolipoprotein L domain containing 1)
- ARHGEF26 (Rho guanine nucleotide exchange factor 26)
- ARMCX2 (armadillo repeat containing X-linked 2)
- ASH1L (ASH1 like histone lysine methyltransferase)
- ATG16L1 (autophagy related 16 like 1)
- ATP13A2 (ATPase cation transporting 13A2)
- ATXN2 (ataxin 2)
- BIK (BCL2 interacting killer)
- BTF3P12 (basic transcription factor 3 pseudogene 12)
- CAPN15 (calpain 15)
- CHMP6 (charged multivesicular body protein 6)
- CHST10 (carbohydrate sulfotransferase 10)
- CNNM1 (cyclin and CBS domain divalent metal cation transport mediator 1)
- CNTNAP3B (contactin associated protein family member 3B)
- COG7 (component of oligomeric golgi complex 7)
- COLGALT2 (collagen beta(1-O)galactosyltransferase 2)
- CTDP1 (CTD phosphatase 1)
- DBR1 (debranching RNA lariats 1)
- DDX54 (DEAD-box helicase 54)
- DENND2D (DENN domain containing 2D)
- DNAAF11 (dynein axonemal assembly factor 11)
- ERF (ETS2 repressor factor)
- EVPL (envoplakin)
- EXO1 (exonuclease 1)
- FAAP100 (FA core complex associated protein 100)
- FAAP24 (FA core complex associated protein 24)
- FAM120C (family with sequence similarity 120 member C)
- FOXN2 (forkhead box N2)
- GABBR1 (gamma-aminobutyric acid type B receptor subunit 1)
- GALNT12 (polypeptide N-acetylgalactosaminyltransferase 12)
- GBF1 (golgi brefeldin A resistant guanine nucleotide exchange factor 1)
- GIT1 (GIT ArfGAP 1)
- GMIP (GEM interacting protein)
- GTF2A1 (general transcription factor IIA subunit 1)
- GTF3C5 (general transcription factor IIIC subunit 5)
- H2AC14 (H2A clustered histone 14)
- H2BC17 (H2B clustered histone 17)
- H3C3 (H3 clustered histone 3)
- H4C4 (H4 clustered histone 4)
- HOXA6 (homeobox A6)
- IPO13 (importin 13)
- IRF2BP1 (interferon regulatory factor 2 binding protein 1)
- KATNIP (katanin interacting protein)
- KCNS3 (potassium voltage-gated channel modifier subfamily S member 3)
- LIN7B (lin-7 cell polarity scaffold B)
- LMCD1 (LIM and cysteine rich domains 1)
- LUC7L (LUC7 like)
- LZTR1 (leucine zipper like post translational regulator 1)
- MAPK12 (mitogen-activated protein kinase 12)
- MAPK3 (mitogen-activated protein kinase 3)
- MBL1P (mannose binding lectin 1, pseudogene)
- ME3 (malic enzyme 3)
- MPP3 (MAGUK p55 scaffold protein 3)
- MX1 (MX dynamin like GTPase 1)
- MYLK (myosin light chain kinase)
- NACA2 (nascent polypeptide associated complex subunit alpha 2)
- NDP (norrin cystine knot growth factor NDP)
- NOL6 (nucleolar protein 6)
- NOTCH1 (notch receptor 1)
- NUS1P3 (NUS1 pseudogene 3)
- PAIP2B (poly(A) binding protein interacting protein 2B)
- PHLDA3 (pleckstrin homology like domain family A member 3)
- PLCG2 (phospholipase C gamma 2)
- PLCXD1 (phosphatidylinositol specific phospholipase C X domain containing 1)
- PLPPR4 (phospholipid phosphatase related 4)
- PRB3 (proline rich protein BstNI subfamily 3)
- PRSS53 (serine protease 53)
- PTPN6 (protein tyrosine phosphatase non-receptor type 6)
- PTPRS (protein tyrosine phosphatase receptor type S)
- RELB (RELB proto-oncogene, NF-kB subunit)
- RHOBTB2 (Rho related BTB domain containing 2)
- RHPN1-AS1 (RHPN1 antisense RNA 1)
- SCG5 (secretogranin V)
- SDC3 (syndecan 3)
- SH3GL2 (SH3 domain containing GRB2 like 2, endophilin A1)
- SH3TC2 (SH3 domain and tetratricopeptide repeats 2)
- SIRT6 (sirtuin 6)
- SLC22A4 (solute carrier family 22 member 4)
- SLC35C1 (solute carrier family 35 member C1)
- SLITRK5 (SLIT and NTRK like family member 5)
- SMR3A (submaxillary gland androgen regulated protein 3A)
- SPRYD7 (SPRY domain containing 7)
- STAG3 (STAG3 cohesin complex component)
- STARD3 (StAR related lipid transfer domain containing 3)
- STRN4 (striatin 4)
- TGFB3 (transforming growth factor beta 3)
- TMEM132A (transmembrane protein 132A)
- TNS2 (tensin 2)
- TRIM25 (tripartite motif containing 25)
- TRMT2A (tRNA methyltransferase 2A)
- TUBA3C (tubulin alpha 3c)
- UGT8 (UDP glycosyltransferase 8)
- VPS33A (VPS33A core subunit of CORVET and HOPS complexes)
- ZNF10 (zinc finger protein 10)
- ZNF177 (zinc finger protein 177)
- ZNF197 (zinc finger protein 197)
- ZNF428 (zinc finger protein 428)
- ZNF747 (zinc finger protein 747)
